ethisterone-3783
Homo sapiens, Harmonizome dataset CMAP Signatures of Differentially Expressed Genes for Small Molecules

Set type: small molecule perturbation
Association: gene-small molecule associations by differential expression of gene following small molecule perturbation
Measurement: gene expression by microarray

Increased expression (98):
ADAM8, AFF1, ANKH, APAF1, APBA1, AR, BMP10, C3AR1, CACNG4, CD5, CDH7, CLCN6, COL1A1, COL4A4, CREBZF, CRTC1, CWH43, CYP2A6, CYP2A7, DNASE2B, DUOX2, ESR1, FAM182A, FRMD4B, FZD1,
GADD45GIP1, GHRHR, GNG3, GOLGA8A, GP5, GPR135, H2BC3, H3C1, HERC4, HFE, IFI27, IFI6, IFITM1, INHBC, KAT8, KIF25-AS1, KLHL25, LILRB2, LRRK1, MAP7D3, MAPK8IP3, MDM2, MIER2, MOBP, NF1,
NPPA, NUMA1, OAS1, OASL, OSBPL7, P2RY11, PGAP3, PHF3, PIK3R4, PKNOX2, PKP4, PMCHL1, PSG4, PTGDS, PYY, R3HDM1, RAB40AL, RAB6B, RAPGEF5, RARRES2, RASL12, RASSF9, RNF208, RNGTT, SAPCD1,
SEMA4F, SH3BP1, SLAMF7, SLC11A1, SLC16A5, SMO, SOX21, SP110, SRPK3, STAT2, SYNGR3, TAAR5, TBCD, TCF15, TEF, TLK1, TM4SF5, TNFRSF4, TNNT2, TSC22D2, TSGA10, VAMP1, ZC2HC1C

Decreased expression (98):
- ABCG2 (ATP binding cassette subfamily G member 2 (JR blood group))
- ACBD4 (acyl-CoA binding domain containing 4)
- ACSS3 (acyl-CoA synthetase short chain family member 3)
- ADGRB2 (adhesion G protein-coupled receptor B2)
- APOH (apolipoprotein H)
- ARHGEF38 (Rho guanine nucleotide exchange factor 38)
- ARMC6 (armadillo repeat containing 6)
- CACNG1 (calcium voltage-gated channel auxiliary subunit gamma 1)
- CCDC134 (coiled-coil domain containing 134)
- CCDC186 (coiled-coil domain containing 186)
- CD79B (CD79b molecule)
- CDH10 (cadherin 10)
- CEP85 (centrosomal protein 85)
- CFAP45 (cilia and flagella associated protein 45)
- CFHR2 (complement factor H related 2)
- CGREF1 (cell growth regulator with EF-hand domain 1)
- CHRNG (cholinergic receptor nicotinic gamma subunit)
- CNR2 (cannabinoid receptor 2)
- CSN3 (casein kappa)
- CUZD1 (CUB and zona pellucida like domains 1)
- CYP2J2 (cytochrome P450 family 2 subfamily J member 2)
- CYP7B1 (cytochrome P450 family 7 subfamily B member 1)
- DCAF4 (DDB1 and CUL4 associated factor 4)
- DDN (dendrin)
- DHRS9 (dehydrogenase/reductase 9)
- ERF (ETS2 repressor factor)
- FMOD (fibromodulin)
- FOXO4 (forkhead box O4)
- GLB1L (galactosidase beta 1 like)
- GLS2 (glutaminase 2)
- GNA14 (G protein subunit alpha 14)
- GSTM5 (glutathione S-transferase mu 5)
- H2AC4 (H2A clustered histone 4)
- H2BC14 (H2B clustered histone 14)
- H4C1 (H4 clustered histone 1)
- HAAO (3-hydroxyanthranilate 3,4-dioxygenase)
- HDAC5 (histone deacetylase 5)
- HIVEP3 (HIVEP zinc finger 3)
- IFNA17 (interferon alpha 17)
- IFNAR1 (interferon alpha and beta receptor subunit 1)
- IL2RG (interleukin 2 receptor subunit gamma)
- INPP5J (inositol polyphosphate-5-phosphatase J)
- IPO8 (importin 8)
- IQCC (IQ motif containing C)
- KCNS1 (potassium voltage-gated channel modifier subfamily S member 1)
- KLHL28 (kelch like family member 28)
- KRT37 (keratin 37)
- LIME1 (Lck interacting transmembrane adaptor 1)
- LRRC2 (leucine rich repeat containing 2)
- LRRC61 (leucine rich repeat containing 61)
- LTC4S (leukotriene C4 synthase)
- MBL1P (mannose binding lectin 1, pseudogene)
- NDOR1 (NADPH dependent diflavin oxidoreductase 1)
- NEK11 (NIMA related kinase 11)
- NELL2 (neural EGFL like 2)
- NEO1 (neogenin 1)
- NEURL1 (neuralized E3 ubiquitin protein ligase 1)
- NEUROD4 (neuronal differentiation 4)
- NTF3 (neurotrophin 3)
- OGDHL (oxoglutarate dehydrogenase L)
- OPRPN (opiorphin prepropeptide)
- OR1D2 (olfactory receptor family 1 subfamily D member 2)
- OR2F1 (olfactory receptor family 2 subfamily F member 1)
- PADI1 (peptidyl arginine deiminase 1)
- PCBP3 (poly(rC) binding protein 3)
- PCOTH (prostate and testis expressed opposite C1QTNF9B and MIPEP)
- PGLYRP1 (peptidoglycan recognition protein 1)
- PHACTR4 (phosphatase and actin regulator 4)
- PLD2 (phospholipase D2)
- PLEKHO1 (pleckstrin homology domain containing O1)
- PLXNB3 (plexin B3)
- PPARA (peroxisome proliferator activated receptor alpha)
- PRPH (peripherin)
- RFX2 (regulatory factor X2)
- SASH3 (SAM and SH3 domain containing 3)
- SERGEF (secretion regulating guanine nucleotide exchange factor)
- SH3TC1 (SH3 domain and tetratricopeptide repeats 1)
- SLC66A1 (solute carrier family 66 member 1)
- SLC6A9 (solute carrier family 6 member 9)
- SLITRK5 (SLIT and NTRK like family member 5)
- STAG3 (STAG3 cohesin complex component)
- SUSD4 (sushi domain containing 4)
- TAGLN3 (transgelin 3)
- TEDC2 (tubulin epsilon and delta complex 2)
- TNFSF15 (TNF superfamily member 15)
- TRIM45 (tripartite motif containing 45)
- TRPM4 (transient receptor potential cation channel subfamily M member 4)
- TSPAN32 (tetraspanin 32)
- VASH1 (vasohibin 1)
- VGF (VGF nerve growth factor inducible)
- VN1R1 (vomeronasal 1 receptor 1)
- VPS50 (VPS50 subunit of EARP/GARPII complex)
- WDR76 (WD repeat domain 76)
- ZNF141 (zinc finger protein 141)
- ZNF324 (zinc finger protein 324)
- ZNF334 (zinc finger protein 334)
- ZNF480 (zinc finger protein 480)
- ZNF695 (zinc finger protein 695)
